dizocilpine-5746
Homo sapiens, Harmonizome dataset CMAP Signatures of Differentially Expressed Genes for Small Molecules

Set type: small molecule perturbation
Association: gene-small molecule associations by differential expression of gene following small molecule perturbation
Measurement: gene expression by microarray

Increased expression (99):
- AAMDC (adipogenesis associated Mth938 domain containing)
- ARNT (aryl hydrocarbon receptor nuclear translocator)
- AURKC (aurora kinase C)
- BMP10 (bone morphogenetic protein 10)
- C14orf93 (chromosome 14 open reading frame 93)
- C1orf54 (chromosome 1 open reading frame 54)
- CA12 (carbonic anhydrase 12)
- CABP2 (calcium binding protein 2)
- CAMK4 (calcium/calmodulin dependent protein kinase IV)
- CCDC7 (coiled-coil domain containing 7)
- CD34 (CD34 molecule)
- CD80 (CD80 molecule)
- CFAP70 (cilia and flagella associated protein 70)
- CLCA2 (chloride channel accessory 2)
- CLDN9 (claudin 9)
- CREB3L1 (cAMP responsive element binding protein 3 like 1)
- CROCC (ciliary rootlet coiled-coil, rootletin)
- CXCR4 (C-X-C motif chemokine receptor 4)
- CYP3A5 (cytochrome P450 family 3 subfamily A member 5)
- DES (desmin)
- DTNB (dystrobrevin beta)
- E2F4 (E2F transcription factor 4)
- EDA (ectodysplasin A)
- EDNRB (endothelin receptor type B)
- ELN (elastin)
- ESR1 (estrogen receptor 1)
- FABP7 (fatty acid binding protein 7)
- FBXO21 (F-box protein 21)
- FEZ1 (fasciculation and elongation protein zeta 1)
- FEZ2 (fasciculation and elongation protein zeta 2)
- FRMD1 (FERM domain containing 1)
- FUT6 (fucosyltransferase 6)
- GABRQ (gamma-aminobutyric acid type A receptor subunit theta)
- GDF5 (growth differentiation factor 5)
- GHRHR (growth hormone releasing hormone receptor)
- GPLD1 (glycosylphosphatidylinositol specific phospholipase D1)
- GPR85 (G protein-coupled receptor 85)
- HAL (histidine ammonia-lyase)
- HLA-DPA1 (major histocompatibility complex, class II, DP alpha 1)
- HSPB6 (heat shock protein family B (small) member 6)
- IFNA4 (interferon alpha 4)
- KCNA4 (potassium voltage-gated channel subfamily A member 4)
- KCNAB1 (potassium voltage-gated channel subfamily A regulatory beta subunit 1)
- KCND3 (potassium voltage-gated channel subfamily D member 3)
- KLK7 (kallikrein related peptidase 7)
- LHPP (phospholysine phosphohistidine inorganic pyrophosphate phosphatase)
- LIMK2 (LIM domain kinase 2)
- LINC02249 (long independently transcribed non-coding RNA 2249)
- LRCH4 (leucine rich repeats and calponin homology domain containing 4)
- MLXIP (MLX interacting protein)
- MR1 (major histocompatibility complex, class I-related)
- MTMR8 (myotubularin related protein 8)
- NDUFA5 (NADH:ubiquinone oxidoreductase subunit A5)
- NEBL (nebulette)
- NEFM (neurofilament medium chain)
- NF1 (neurofibromin 1)
- NR1H4 (nuclear receptor subfamily 1 group H member 4)
- ONECUT2 (one cut homeobox 2)
- OR2F2 (olfactory receptor family 2 subfamily F member 2)
- OSBPL10 (oxysterol binding protein like 10)
- PDE12 (phosphodiesterase 12)
- PELI2 (pellino E3 ubiquitin protein ligase family member 2)
- PIK3IP1 (phosphoinositide-3-kinase interacting protein 1)
- PKNOX2 (PBX/knotted 1 homeobox 2)
- PLIN2 (perilipin 2)
- PLXNC1 (plexin C1)
- PODNL1 (podocan like 1)
- PRB1 (proline rich protein BstNI subfamily 1)
- PRKAR2B (protein kinase cAMP-dependent type II regulatory subunit beta)
- PRKG2 (protein kinase cGMP-dependent 2)
- PTP4A3 (protein tyrosine phosphatase 4A3)
- RARRES2 (retinoic acid receptor responder 2)
- RFPL3 (ret finger protein like 3)
- RPP25 (ribonuclease P/MRP subunit p25)
- RUNX1 (RUNX family transcription factor 1)
- SEMA5A (semaphorin 5A)
- SIX3 (SIX homeobox 3)
- SLC12A3 (solute carrier family 12 member 3)
- SNCG (synuclein gamma)
- SNTG1 (syntrophin gamma 1)
- SPTAN1 (spectrin alpha, non-erythrocytic 1)
- SSTR5 (somatostatin receptor 5)
- STUM (stum, mechanosensory transduction mediator homolog)
- TAPT1 (transmembrane anterior posterior transformation 1)
- TAS2R1 (taste 2 receptor member 1)
- TFEB (transcription factor EB)
- TJP3 (tight junction protein 3)
- TMCC1 (transmembrane and coiled-coil domain family 1)
- TMEM212 (transmembrane protein 212)
- TMEM74B (transmembrane protein 74B)
- TRPC1 (transient receptor potential cation channel subfamily C member 1)
- TSPAN2 (tetraspanin 2)
- USP27X (ubiquitin specific peptidase 27 X-linked)
- USP46 (ubiquitin specific peptidase 46)
- XDH (xanthine dehydrogenase)
- ZNF440 (zinc finger protein 440)
- ZNF639 (zinc finger protein 639)
- ZNF702P (zinc finger protein 702, pseudogene)
- ZNF778 (zinc finger protein 778)

Decreased expression (99):
- ACADSB (acyl-CoA dehydrogenase short/branched chain)
- ACTG2 (actin gamma 2, smooth muscle)
- ACYP2 (acylphosphatase 2)
- ADGRG2 (adhesion G protein-coupled receptor G2)
- ALDH2 (aldehyde dehydrogenase 2 family member)
- ALKBH4 (alkB homolog 4, lysine demethylase)
- APBB3 (amyloid beta precursor protein binding family B member 3)
- ATG16L1 (autophagy related 16 like 1)
- BBS7 (Bardet-Biedl syndrome 7)
- BMP15 (bone morphogenetic protein 15)
- CCNA1 (cyclin A1)
- CCT6B (chaperonin containing TCP1 subunit 6B)
- CEMIP (cell migration inducing hyaluronidase 1)
- CENPO (centromere protein O)
- CEP295 (centrosomal protein 295)
- CHRM3 (cholinergic receptor muscarinic 3)
- CNGB3 (cyclic nucleotide gated channel subunit beta 3)
- CNNM1 (cyclin and CBS domain divalent metal cation transport mediator 1)
- COG4 (component of oligomeric golgi complex 4)
- COQ6 (coenzyme Q6, monooxygenase)
- CRY2 (cryptochrome circadian regulator 2)
- DBNDD1 (dysbindin domain containing 1)
- DGCR11 (DiGeorge syndrome critical region gene 11)
- DMTN (dematin actin binding protein)
- DNAJC24 (DnaJ heat shock protein family (Hsp40) member C24)
- DRC9 (dynein regulatory complex subunit 9)
- DTX2 (deltex E3 ubiquitin ligase 2)
- E2F8 (E2F transcription factor 8)
- EFNB1 (ephrin B1)
- EPN3 (epsin 3)
- ERAP2 (endoplasmic reticulum aminopeptidase 2)
- ERCC5 (ERCC excision repair 5, endonuclease)
- ERMAP (erythroblast membrane associated protein (Scianna blood group))
- FAM222B (family with sequence similarity 222 member B)
- FRS3 (fibroblast growth factor receptor substrate 3)
- GABRB2 (gamma-aminobutyric acid type A receptor subunit beta2)
- GDAP1 (ganglioside induced differentiation associated protein 1)
- GLCE (glucuronic acid epimerase)
- GNB1L (G protein subunit beta 1 like)
- GPATCH2L (G-patch domain containing 2 like)
- GRAMD1C (GRAM domain containing 1C)
- GRB7 (growth factor receptor bound protein 7)
- GRWD1 (glutamate rich WD repeat containing 1)
- HSD17B2 (hydroxysteroid 17-beta dehydrogenase 2)
- IFI6 (interferon alpha inducible protein 6)
- IL15RA (interleukin 15 receptor subunit alpha)
- IL17RB (interleukin 17 receptor B)
- KCNN4 (potassium calcium-activated channel subfamily N member 4)
- KDM5C (lysine demethylase 5C)
- KRT15 (keratin 15)
- LIF (LIF interleukin 6 family cytokine)
- LIPG (lipase G, endothelial type)
- LZTR1 (leucine zipper like post translational regulator 1)
- MAGEB2 (MAGE family member B2)
- MDFI (MyoD family inhibitor)
- MED9 (mediator complex subunit 9)
- MFGE8 (milk fat globule EGF and factor V/VIII domain containing)
- MFHAS1 (multifunctional ROCO family signaling regulator 1)
- MGAT4A (alpha-1,3-mannosyl-glycoprotein 4-beta-N-acetylglucosaminyltransferase A)
- MICOS10P1 (MICOS10 pseudogene 1)
- MPG (N-methylpurine DNA glycosylase)
- MT1M (metallothionein 1M)
- MYLIP (myosin regulatory light chain interacting protein)
- NDP (norrin cystine knot growth factor NDP)
- NPY1R (neuropeptide Y receptor Y1)
- NR3C2 (nuclear receptor subfamily 3 group C member 2)
- NRTN (neurturin)
- NUP62CL (nucleoporin 62 C-terminal like)
- NXPH4 (neurexophilin 4)
- P3H2 (prolyl 3-hydroxylase 2)
- PAIP2B (poly(A) binding protein interacting protein 2B)
- PLAAT4 (phospholipase A and acyltransferase 4)
- PLCG2 (phospholipase C gamma 2)
- PLD2 (phospholipase D2)
- PLD3 (phospholipase D family member 3)
- PLEKHO2 (pleckstrin homology domain containing O2)
- POLR3D (RNA polymerase III subunit D)
- PRICKLE3 (prickle planar cell polarity protein 3)
- PTPN13 (protein tyrosine phosphatase non-receptor type 13)
- RHOBTB1 (Rho related BTB domain containing 1)
- RRAGB (Ras related GTP binding B)
- RTL10 (retrotransposon Gag like 10)
- SCAMP5 (secretory carrier membrane protein 5)
- SEC61A2 (SEC61 translocon subunit alpha 2)
- SLC35C1 (solute carrier family 35 member C1)
- SNORA21 (small nucleolar RNA, H/ACA box 21)
- SNTA1 (syntrophin alpha 1)
- SPRYD7 (SPRY domain containing 7)
- STBD1 (starch binding domain 1)
- SULT4A1 (sulfotransferase family 4A member 1)
- SUV39H2 (SUV39H2 histone lysine methyltransferase)
- TMEM132A (transmembrane protein 132A)
- TRAF2 (TNF receptor associated factor 2)
- UBTD1 (ubiquitin domain containing 1)
- ZFHX2 (zinc finger homeobox 2)
- ZNF276 (zinc finger protein 276)
- ZNF668 (zinc finger protein 668)
- ZNF862 (zinc finger protein 862)
- ZNHIT2 (zinc finger HIT-type containing 2)
